# 7d ACA

Organism: Rattus norvegicus
Source: Enrichr library TG GATES 2020
Set type: genes differentially expressed in rat or human cells and tissues after a compound
Resource: https://toxico.nibiohn.go.jp/english/

Genes (60):
- Abcb9 (ATP binding cassette subfamily B member 9)
- Acad10 (acyl-CoA dehydrogenase family, member 10)
- Acsm2 (acyl-CoA synthetase medium-chain family member 2)
- Alcam (activated leukocyte cell adhesion molecule)
- Atosa (atos homolog A)
- B4galnt1 (beta-1,4-N-acetyl-galactosaminyl transferase 1)
- Baiap2l1 (BAR/IMD domain containing adaptor protein 2 like 1)
- Bbs2 (Bardet-Biedl syndrome 2)
- Bcl6 (BCL6, transcription repressor)
- Brcc3-ps7 (BRCA1/BRCA2-containing complex, subunit 3, pseudogene 7)
- Cavin2 (caveolae associated protein 2)
- Ccdc85b (coiled-coil domain containing 85B)
- Cd47 (Cd47 molecule)
- Cdkl4 (cyclin-dependent kinase-like 4)
- Cited2 (Cbp/p300 interacting transactivator with ED-rich tail 2)
- Cnksr3 (Cnksr family member 3)
- Crat (carnitine O-acetyltransferase)
- Csad (cysteine sulfinic acid decarboxylase)
- Cyp8b1 (cytochrome P450 family 8 subfamily B member 1)
- Cyyr1 (cysteine and tyrosine rich 1)
- Dact1 (dishevelled-binding antagonist of beta-catenin 1)
- Dcp2 (decapping mRNA 2)
- Deptor (DEP domain containing MTOR-interacting protein)
- Dimt1 (DIM1 rRNA methyltransferase and ribosome maturation factor)
- Dock11 (dedicator of cytokinesis 11)
- Ecd (ecdysoneless cell cycle regulator)
- Edil3 (EGF like and discoidin domains 3)
- Enc1 (ectodermal-neural cortex 1)
- Etfbkmt (electron transfer flavoprotein subunit beta lysine methyltransferase)
- Extl1 (exostosin-like glycosyltransferase 1)
- F8 (coagulation factor VIII)
- GM28035
- GM37013
- Herc6 (HECT and RLD domain containing E3 ubiquitin protein ligase family member 6)
- Ifit3 (interferon-induced protein with tetratricopeptide repeats 3)
- Ifrd1 (interferon-related developmental regulator 1)
- Igtp (interferon gamma induced GTPase)
- Ipo11 (importin 11)
- Isg15 (ISG15 ubiquitin-like modifier)
- LOC102555400
- Lpl (lipoprotein lipase)
- Lrrn4 (leucine rich repeat neuronal 4)
- Map4k3 (mitogen-activated protein kinase kinase kinase kinase 3)
- Mgll (monoglyceride lipase)
- Mx1 (MX dynamin like GTPase 1)
- Parp14 (poly (ADP-ribose) polymerase family, member 14)
- Phlda3 (pleckstrin homology-like domain, family A, member 3)
- Ppcs (phosphopantothenoylcysteine synthetase)
- Rnf125 (ring finger protein 125)
- Scpep1 (serine carboxypeptidase 1)
- Sephs2 (selenophosphate synthetase 2)
- Serf1 (small EDRK-rich factor 1)
- Siglecf (sialic acid binding Ig-like lectin F)
- Slc6a9 (solute carrier family 6 member 9)
- Smarca2 (SWI/SNF related BAF chromatin remodeling complex subunit ATPase 2)
- Tnfrsf17 (TNF receptor superfamily member 17)
- Tollip (toll interacting protein)
- Topbp1 (DNA topoisomerase II binding protein 1)
- Trib3 (tribbles pseudokinase 3)
- Zfp518a (zinc finger protein 518A)
